# TWIST1 (DataSet_01_253)

Organism: Homo sapiens
Source: KnockTF
Method: differential expression after knockdown or knockout of a transcription factor or cofactor; direction is not given

Most changed genes, in the source's order (500):
RFPL4B, IL6, ADAMTS8, IL1B, NKD2, P2RY14, PLAT, C3, ATP8B4, CXCL6, CXCL8, TFPI2, WFDC1, WDR86, TXNIP, CYTL1, HS3ST1, HBG1, PLXNA2, ADAMTS9, CCL20, PLA2G2F, TCIM, KYNU, HBE1,
PODXL, TTLL2, NEFM, CCL11, LY86, RGS18, RGS4, BMP6, CXCL1, PTGS2, OLR1, IL1A, IL33, SLC24A3, DHRS3, ESM1, SVEP1, IGFBP5, CDH18, KCNK12, ALDH1A1, HLA-DMB, TM4SF1, HBBP1, HSD17B2,
LOC157627, HHIP, GABBR2, RIPOR3, HAS2, ANKRD1, SPRY1, DOK5, FGF13, HGF, SST, PSME2, CMKLR2, RGS2, LRRC15, CCL2, ESPNL, MX1, TSPAN2, DSCR8, IFIT1, LTF, XDH, NINJ2, SLC16A4,
SAA1, WNT10A, CSF3, CHI3L1, PTPRB, FOXC2, OXTR, DGKI, VCAM1, HSPB3, SNORA46, SHISA3, PLCXD3, GALNT15, HSD11B1, PLEKHA7, LOC606724, OR10G7, LYPD1, ANXA10, CASP12, FGF7, SHISA2, HAPLN1, SLC25A27,
NR4A2, DCN, DNM1P35, UBL4B, PRR22, LCP1, ENC1, UTP25, RBM15B, FGL2, PDE9A, ANOS1, CXCL3, MFAP4, BMP2, LOC339929, PLPP4, PADI1, GASK1B, PTGES, EPHB1, LINC00473, SPP2, ZNF687, GALNT14,
ARHGDIB, TMTC2, HDHD5-AS1, SLC40A1, BBOX1, TTLL11, CDC42EP3, SERPINF1, LMO2, PDK4, MALL, HRK, FAM43A, TRPA1, FOS, THBD, GBX2, PTPRR, COLEC12, CFD, LOC401431, SAA2, FCRLA, TDRD12, SOD2,
VEGFC, NR4A1, NTM, TCF21, RSPO3, LINC00520, ISLR, ABCA15P, RSAD2, CBLC, OR5K2, CXCL2, SAMD9L, AMIGO2, XYLT1, SYNPO2L, LINC02913, CYP1B1, CCT2, DEPP1, GLDN, INE1, EXPH5, SERPINE1, SELENOP,
KRT34, AIM2, NNMT, ODF1, CCDC85A, ADAMTS18, NSG1, GDNF, FZD8, ADRA2A, SLC8A2, RPRM, TRIL, COL5A3, NAF1, PODN, MYBPH, CYP39A1, MEGF6, ODAPH, COL4A5, NCF2, DPP4, IFIT3, INSYN2A,
C6orf15, HSPA2, RETN, KLF9, DKFZp451B082, CYP1A1, CCL7, GALNT17, OSTN, SP110, TM4SF19, CNIH3, GDPD1, DRD2, CIDEA, RTL3, ANO4, PYDC2, LOC92973, KCNK5, OSR1, RARRES1, MFAP3L, LOC100129316, SLC2A9,
GDF6, CSF1R, MFAP5, NEAT1, RDM1, FBLN1, ATP10A, KCNE3, RASSF2, KIAA1549L, APC2, EGFL6, CEMIP, BDH1, NPTX2, LANCL2, IRX3, ZCCHC13, IFIT2, EREG, GPR32, NINJ1, GABARAPL1, ZNF114, SULT2B1,
EFNB2, RELN, RASL11A, YIF1B, ZNF436-AS1, ITGA10, DHRS2, PRL, SAMD9, NREP, CCDC102B, COX4I2, KRTAP1-5, NFE2, FOXD1, AOC3, LOC401052, CIRBP-AS1, FRMD6, FCRLB, MITF, MYB, PALM, SH2D5, AKR1C1,
CCDC89, TNFRSF12A, CRB3, CAPN12, SLC1A3, LOC440900, ADRA2C, H19, RAG2, ELAC1, CMPK2, FAM50B, NPPB, CXCL10, MYLK4, CD59, MASP1, BATF2, IMPA2, SCARA5, SERPINB2, LPAR5, SBSN, GREM2, KCNU1,
RNF213, CSGALNACT1, SLFN14, RPL27A, PRR5L, PDE5A, RND2, KCNMA1, GSTM5, AKR1C3, MMP16, MICAL2, NUCLEOLIN, GUCY1B1, DSP, SLC1A7, UACA, LOC100192379, SPINK1, REP15, CCNJL, LOC100240734, MMD, PDE1C, CLIC1,
NCOA5, KLF2, SERPINE3, CACNB2, XAF1, TMEM178A, NRXN3, WNT5B, CSTA, CHSY3, GZMA, VSTM1, SNORA12, SLC27A4, TIMM13, CNPY2, SNORA2A, SHLD1, NCAM2, ACTL10, LINC00051, GAL, HBB, MAP3K8, SPP1,
TMEM72, FAHD1, GFOD1, RARRES2, CYB5A, GPRC5B, SP140, EDNRB, CCDC190, SLC1A4, OGDHL, SYPL2, DISP2, TRIML2, SLC27A2, CFAP157, FITM2, LOC222699, SALL4, PLEKHH2, NRN1L, DYSF, FABP3, FAM180A, PPL,
MEX3B, HTRA3, PITX1, GAS1, APCDD1L, PPM1J, BDKRB2, SEMA7A, CXCL5, LOC646999, PTGIS, TMEM200A, LY6H, RET, PLA2G7, STYK1, LAMA3, PF4V1, PTGDS, ASS1, DAPK1, LOC100288123, LOC400236, ADH1C, C1QTNF2,
H1-9P, HSPD1, ARHGAP22, LOC100130148, TENT4B, HBEGF, ST6GAL2, KCNF1, NCOR2, CPZ, UPP1, SLPI, MAL2, SYNDIG1, KCNJ2, SCARNA2, HOXB8, BPESC1, TNFAIP2, ESS2, MCTP2, NOXA1, PRKAA2, MORN5, SPOCD1,
YPEL1, NIBAN2, TIE1, ITPRID1, LOC285456, ANGPT2, VENTXP1, FJX1, SPI1, NPC2, MYLK2, UFSP1, IFT70A, BCO2, ZFP57, FIBIN, TACR1, MGP, DOP1B, AVPI1, LOC100192378, HAUS3, CCRL2, LOC150786, GCSAML,
YPEL2, SCN3B, FAR2P1, ASB2, ADAMTS16, GPR20, HTRA1, PIR, ADAM12, H2BC7, ADH1A, LOC100144602, TENM4, LOC100131366, BCAM, C19orf33, GAS5, ACTRT3, GCKR, FAM20C, TMEM170B, ADAM19, NHSL1-AS1, TLR4, PGM5,
CRYM, TMEM169, SYT7, C16orf86, FAXDC2, PNRC1, GPHA2, P2RY2, P2RY12, PPARGC1B, GRTP1, FOXE1, SAMD5, LUM, RELB, ELOVL3, BCL3, ILDR2, GAP43, C1QL2, RPUSD1, RYR3, HMOX1, NOX4, AKR1B10
